Organism: Homo sapiens
Source: Enrichr library LINCS L1000 Chem Pert
Set type: genes differentially expressed after treatment with a drug or compound
Resource: https://clue.io/

Up-regulated or higher (31):
- ADCK2 (aarF domain containing kinase 2)
- AGL (amylo-alpha-1,6-glucosidase and 4-alpha-glucanotransferase)
- AOX1 (aldehyde oxidase 1)
- ATP2A3 (ATPase sarcoplasmic/endoplasmic reticulum Ca2+ transporting 3)
- BCKDHB (branched chain keto acid dehydrogenase E1 subunit beta)
- C2CD5 (C2 calcium dependent domain containing 5)
- CD47 (CD47 molecule)
- CD84 (CD84 molecule)
- CENPS (centromere protein S)
- COIL (coilin)
- DDX31 (DEAD-box helicase 31)
- FOXC2 (forkhead box C2)
- FZD1 (frizzled class receptor 1)
- HNRNPL (heterogeneous nuclear ribonucleoprotein L)
- IGFBP1 (insulin like growth factor binding protein 1)
- KCNK5 (potassium two pore domain channel subfamily K member 5)
- KLK13 (kallikrein related peptidase 13)
- NTRK2 (neurotrophic receptor tyrosine kinase 2)
- PPP1CA (protein phosphatase 1 catalytic subunit alpha)
- TCF12 (transcription factor 12)
- UFM1 (ubiquitin fold modifier 1)
- ZNF93 (zinc finger protein 93)
- ZP2 (zona pellucida glycoprotein 2)
- ZRSR2 (zinc finger CCCH-type, RNA binding motif and serine/arginine rich 2)
- ZSCAN12 (zinc finger and SCAN domain containing 12)
- ZSCAN16 (zinc finger and SCAN domain containing 16)
- ZSCAN5A (zinc finger and SCAN domain containing 5A)
- ZSWIM1 (zinc finger SWIM-type containing 1)
- ZWILCH (zwilch kinetochore protein)
- ZWINT (ZW10 interacting kinetochore protein)
- ZYX (zyxin)

Down-regulated or lower (44):
- ADAMTS13 (ADAM metallopeptidase with thrombospondin type 1 motif 13)
- AK2 (adenylate kinase 2)
- ALDH6A1 (aldehyde dehydrogenase 6 family member A1)
- APOC4 (apolipoprotein C4)
- ARF6 (ARF GTPase 6)
- ARMH3 (armadillo like helical domain containing 3)
- ASGR2 (asialoglycoprotein receptor 2)
- BRCA2 (BRCA2 DNA repair associated)
- CBLB (Cbl proto-oncogene B)
- CCDC15 (coiled-coil domain containing 15)
- CCL19 (C-C motif chemokine ligand 19)
- CCNC (cyclin C)
- CCND2 (cyclin D2)
- CDC16 (cell division cycle 16)
- CDC42 (cell division cycle 42)
- CDK1 (cyclin dependent kinase 1)
- CHML (CHM like Rab escort protein)
- CLDN7 (claudin 7)
- COMT (catechol-O-methyltransferase)
- CYFIP2 (cytoplasmic FMR1 interacting protein 2)
- DDX17 (DEAD-box helicase 17)
- DICER1 (dicer 1, ribonuclease III)
- EGFR (epidermal growth factor receptor)
- EML3 (EMAP like 3)
- FAM184A (family with sequence similarity 184 member A)
- FKBP4 (FKBP prolyl isomerase 4)
- HADHA (hydroxyacyl-CoA dehydrogenase trifunctional multienzyme complex subunit alpha)
- HCG4B (HLA complex group 4B)
- HEMK1 (HemK methyltransferase 1, mitochondrial release factors N(5)-glutamine)
- HSPA1A (heat shock protein family A (Hsp70) member 1A)
- IKBKB (inhibitor of nuclear factor kappa B kinase subunit beta)
- IKBKE (inhibitor of nuclear factor kappa B kinase subunit epsilon)
- INHBE (inhibin subunit beta E)
- KCNS1 (potassium voltage-gated channel modifier subfamily S member 1)
- KRT10 (keratin 10)
- LAX1 (lymphocyte transmembrane adaptor 1)
- MELK (maternal embryonic leucine zipper kinase)
- NSG1 (neuronal vesicle trafficking associated 1)
- PGRMC1 (progesterone receptor membrane component 1)
- PSMB10 (proteasome 20S subunit beta 10)
- RAB27A (RAB27A, member RAS oncogene family)
- SEC61A2 (SEC61 translocon subunit alpha 2)
- SNTB2 (syntrophin beta 2)
- STK10 (serine/threonine kinase 10)

Gene list: CPC007 A549 6H-ncgc00188740-01-10.0
